MCF7 MESNA 10NM 24H
Homo sapiens, Enrichr library Sciplex Drug Perturbation Signatures 2025

Set type: genes differentially expressed after treatment with a drug or compound
Resource: https://jaspar.elixir.no/

Up-regulated or higher (498):
AAK1, ABCA2, ABHD12, ACADVL, ADAM2, ADAR, ADGRG6, ADGRL1, ADRA2C, AEBP2, AHNAK, AKAP13, ALCAM, AMIGO2, ANKRD11, ANKRD28, ANKS1B, ANP32A, AP2S1, AP3B1, APBB2, APP, ARB2A, ARF1, ARF4,
ARFGEF1, ARFGEF2, ARHGAP11B, ARHGAP12, ARHGAP18, ARHGEF3, ARID4B, ARIH1, ARL15, ARPC2, ARPP19, ASAP1, ASXL1, ASXL2, ATG10, ATG2B, ATG7, ATL2, ATP2B1, ATP2C1, ATP5F1A, ATP5MC2, ATXN1, ATXN3, ATXN7,
B2M, BABAM2, BAHCC1, BCAS3, BCKDHB, BCL2L1, BCL7C, BIRC6, BMP7, BPTF, BRAF, BRWD3, BSG, BTBD3, CA12, CACUL1, CALCR, CALM1, CALR, CCDC7, CCN5, CCNY, CCSER1, CD151, CD164,
CDC25C, CDC27, CDK12, CELSR2, CENPF, CEP104, CEP128, CEP152, CEP250, CHD4, CHLSN, CLASP2, CLCN7, CLHC1, CLIP1, CNOT1, CNPY3, COA1, COL4A5, COMMD1, COP1, CPPED1, CREBBP, CSNK1A1, CST3,
CSTPP1, CTDSPL2, CTNND2, CUEDC1, CUL2, CUL4B, CYB561, DDX17, DDX41, DENND1A, DEPTOR, DGKD, DHCR7, DHDDS, DHRS7B, DIP2B, DNAJC13, DNAJC8, DNMBP, DNMT1, DNPEP, DOCK1, DOP1B, DSCAM, DSPP,
DST, DYNC1H1, E2F3, ECHDC1, ECT2, EEF1A1, EEFSEC, EHMT1, EIF2AK2, EIF2AK3, EIF3H, EIF4G3, EIF6, ELP2, ENOSF1, ENSA, EP400, EPCAM, EPHA4, EPRS1, EPS15, ERBB3, ERBB4, ERBIN, ERMP1,
ERN1, ERRFI1, ESR1, ESYT1, ESYT2, EVL, EXOC2, EXOC4, EYA2, FAF2, FAM193A, FAM234A, FARP1, FASN, FBH1, FBXO11, FDPS, FNBP4, FREM2, FRMD5, FTH1, FUS, FUT8, FYCO1, FZD6,
GAK, GANAB, GAPDH, GATAD2A, GFRA1, GLG1, GLRA3, GNGT1, GOLGA3, GOLGB1, GRB2, GRHL2, GRIK5, GTF2A1, GTF2I, HACD2, HAT1, HELZ, HELZ2, HERC6, HLA-A, HLA-E, HMGN1, HNRNPK, HNRNPUL1,
HSP90AA1, HSP90AB1, IFI27, IFI6, IFITM3, IGF1R, IL13RA1, INO80, INPP5B, IQGAP1, IRS1, ITPK1, ITPR2, ITSN2, JMJD8, KDM2A, KIAA0319L, KIDINS220, KIF14, KIF20B, KIF23, KMT2C, KPNA4, KPNA6, KPNB1,
KRT18, KRTAP11-1, L2HGDH, LAMTOR1, LAPTM4B, LARGE1, LARP1, LARP4B, LDLRAD4, LGALS3BP, LPGAT1, LPP, LRBA, LRCH3, LRMDA, LRRC28, LRRC41, LTBP1, LY6E, M6PR, MACF1, MACROD2, MAGI3, MAN2A1, MAP2K5,
MAP3K1, MAP3K20, MAP4, MAPKAP1, MARCHF3, MARVELD2, MAST2, MCC, MCM3AP, MCU, MED12, MED13, MED13L, MGST1, MICU1, MIPOL1, MKI67, MLPH, MORC2, MPG, MPP2, MPZ, MRPL13, MRPS15, MSI2,
MTCL2, MYCBP2, MYO1D, MYO1E, MYO5C, MYO9B, N4BP2L2, NAALADL2, NCAM2, NCOA2, NCOA6, NEBL, NEDD4L, NEDD9, NF1, NFAT5, NFATC2IP, NPNT, NR2F2, NRP1, NT5C2, NUP62, NXNL2, OSBPL10, PABPC1,
PARP14, PATJ, PCDH7, PCED1B, PCLO, PCNX1, PCSK6, PCYOX1, PDE4D, PDE8A, PDIA4, PDIA6, PDSS2, PDXDC1, PFKFB3, PHACTR2, PHF21A, PHTF1, PHTF2, PIGU, PIP5K1A, PKIB, PKN2, PLEKHA7, PLOD2,
PLXDC2, PMEPA1, PMVK, PNPLA8, POGZ, PPCDC, PPM1G, PPM1H, PPP1CA, PPP1R12A, PPP1R15B, PPP4R3A, PRDX1, PRKAG2, PRKCH, PRPSAP1, PRR14L, PRRC2C, PSMD14, PSMG2, PTBP3, PTPRF, PTPRG, PXDN, QKI,
QRICH1, R3HDM2, RAB33B, RAB6A, RABEP1, RACK1, RAD23B, RALA, RALGPS1, RANBP17, RBCK1, RBL1, RBM15, RBM47, RERE, RERG, RHPN2, RNF43, ROCK1, RPL14, RPL15, RPL30, RPN1, RPS4X, RPS6KA3,
RPS8, RTN4, SACK1B, SCD, SCMH1, SEC24B, SELENOT, SETD5, SF3B3, SIPA1L2, SKA3, SKAP2, SLC12A2, SLC22A23, SLC24A1, SLC30A7, SLC39A6, SLMAP, SMARCA4, SMG1, SMYD3, SNF8, SNRNP25, SNTB2, SNX14,
SOX4, SPATS2, SPATS2L, SPC25, SPCS3, SPG11, SPIDR, SPRED2, SPTSSB, SS18L1, SSR1, ST8SIA6, STAT1, STAT3, STAU2, STC2, STXBP5, SUPT3H, SURF4, SUSD6, SVIL, SYNE2, TACC1, TAF3, TAF6,
TAF7, TALDO1, TANC2, TBC1D5, TCF12, TCF7L1, TENM3, TFDP2, THOC2, THRB, TIAM1, TLK2, TMBIM6, TMEM117, TMEM150C, TMEM170A, TMEM245, TMEM41B, TMEM64, TMTC2, TNKS, TOP1, TPD52, TPD52L1, TPR,
TRAK1, TRIM28, TRIM37, TRIM56, TRIO, TRIQK, TRPM7, TRPS1, TTC27, TTC3, TTLL10, TYW1, UBAC1, UBE2G2, UBP1, UBR5, UBXN4, UBXN7, UGGT2, UNK, USP8, VCP, VHL, VKORC1, VPS13B,
VPS39, VPS45, WDFY3, WDR43, WDR44, WDR59, WWOX, YLPM1, ZDHHC17, ZFAND3, ZFHX3, ZFP36L1, ZFP36L2, ZFP64, ZFR, ZFYVE26, ZHX3, ZMYM4, ZMYND8, ZNF106, ZNF710, ZNF804B, ZSWIM6

Down-regulated or lower (499):
RCL1, MIS18BP1, HMCN1, PSMD2, ELOVL1, SLC71A2, RPRD2, MAML3, VMP1, SON, CCND1, NRG3, UBE2D3, NHP2, MYH9, MACO1, NRDC, CNKSR3, EEIG1, CHURC1, RFX7, BRK1, POLDIP3, REEP5, DAAM1,
PAPSS2, PRKCE, DNM2, NT5DC1, YWHAE, YES1, FBXW7, SAPCD2, CCT7, CSDE1, SFXN2, UBR2, RPS6KB1, STRBP, RPL6, TRIP12, APOLD1, FBXO36, EMP2, ABHD11, RPL18, GREB1L, PFN1, DHTKD1, PHPT1,
TMSB10, NCOR1, MARCHF7, RPS17, ETFA, TLK1, MAP4K4, BZW2, APPBP2, DYNLL2, ANKRD12, SPTBN1, PLEKHH1, MBD4, EXT1, SCYL1, RNF168, PAPSS1, ZRANB3, TTC28, RCOR1, MOB1A, CDT1, ADARB1, RPL37A,
HID1, SPOPL, FAM222B, SART1, FER, ITGB4, CADM1, THSD4, SNX29, ELP4, RPL31, PITRM1, CDC42SE2, NAV1, PGK1, SND1, TMCC1, DNASE1L1, EPS15L1, RNASE12, MDM2, DNAJC2, PRKCA, MXD1, PTRH2,
USP6NL, KRT8, MESD, ACTN4, PTPN11, LNX2, SMG6, TBC1D32, ABCA5, TNRC18, DMXL1, ILKAP, GFPT1, PRDX5, GOLPH3L, NUAK1, PEAK1, AFAP1, RPL34, MAP7, TAPT1, KMT2E, INTS6, HMOX2, SUPT4H1,
EXOC6B, METTL2A, CLIC4, ATP2A2, FIRRM, TMPRSS4, NHLRC2, SHISA9, SMIM14, SLC20A2, LRIG1, RNF115, BCAS2, CPSF4, YWHAB, COG8, PGR, UQCC1, CMTM6, OTUD4, CD9, CLSTN2, MTHFD1, RAB40C, GIPC1,
PHC3, RPS9, PPP2R5E, EPC1, SHOC2, MTDH, USP3, TMEM205, CYP1B1, TMEM51, IQCE, RPS25, PITPNC1, EIF2A, DAZAP2, PARD3, TASOR, RPL35A, ADAMTS19, JUP, RAB31, HS3ST3A1, SYTL2, SPAG9, TPM3,
CTSD, RAPGEF2, ARHGEF2, PPP4R1, HIVEP3, ALG8, PLCB1, SLC24A3, TRIM33, NOLC1, DCTN2, NCOA3, ENTPD5, DHX40, SMG5, SNX6, TASOR2, AGAP1, ILRUN, FNDC3B, RNF216, PPM1D, ORC5, CD2AP, RPS15,
SLC19A1, SPIRE1, AK1, ACLY, THOC7, CDKAL1, GNAS, RPS20, DBNDD1, MAN1A2, YWHAZ, ACTG1, MAN1A1, WNK1, RPL10A, RHOBTB3, CCNI, XYLT1, NRBP1, MIDEAS, SRGAP2, XRN2, GPCPD1, RPS16, PWWP2A,
PTGES3, SEC31A, RBM14-RBM4, IDI1, NIPBL, IRS2, FOXK2, JARID2, DRAP1, PLEC, ZFAND6, EZR, DNAJC1, SH3BP5, MARCHF6, PRPF40A, C5AR2, HERC4, TTC19, GTF3C5, SMURF2, PRDM2, LNX1, HELB, OLA1,
RPLP0, TUT7, STAU1, ITPRID2, ATP8B1, TUBB, RPL13A, SRGAP1, PPA1, TFF1, GNA12, STRN3, TP53, MEIS1, RMDN1, PTPRS, GAREM1, ELAPOR1, DUSP16, PDCD11, UBA1, GALNT10, ZNF785, RPL32, MAST4,
PDS5B, NELFE, FLNA, DAXX, RPS29, ANAPC11, TCF20, HMGB1, DPM1, ATP6AP1, SNX13, TPST1, NCKAP5, UBA6, SMURF1, H3-3B, RAD18, RMND1, LTN1, CDR2, PSIP1, FGF13, IGBP1, AGR2, TMEM164,
PHF12, APOD, PIK3C2A, PPP1R13B, RALGPS2, DLGAP3, ZMPSTE24, ZBTB11, EFL1, GAPVD1, ARID1A, PARD6B, MAPK14, ZNF331, FZR1, NTN1, PCNX2, CRK, GPHN, RUSF1, ARHGEF10L, RPS24, MARK3, ZC3H18, ULK2,
CARNMT1, ZBTB40, RTF2, B4GALT1, FBP1, SSR2, PRPF3, PPP2R1A, SH3GL1, PAWR, EPHB4, RPL38, NUP98, PKP4, AREG, EIF2AK1, RAB10, YBX3, RINT1, ATP2B4, MYO16, NOS1AP, STARD13, DNAJB6, ARL6IP5,
RPL37, ARTN, TAX1BP1, SMIM44, RAD9A, RPL12, PTAR1, FARP2, EXOC5, KAZN, ARID1B, CDH18, VARS1, MRFAP1, GPATCH8, ZNF75D, GLI3, IQCN, FAM168A, TXNRD1, DDR1, COBLL1, ZMIZ1, TBC1D30, EML4,
BAZ2A, RFWD3, SEPTIN6, CANX, CUX1, MARK4, KRT19, SEMA3C, PRMT2, ASPM, CMSS1, BTBD9, SPDEF, RPL23A, XPO1, STX5, PCM1, TPI1, BRIP1, HSPB1, ZC3H13, ZNF251, TPT1, TOMM70, GALNT6,
P4HB, PTEN, RPL29, TRAP1, IMMP2L, ZNF644, SH3RF1, GATA3, AMMECR1, VPS53, HECTD4, PKM, HNRNPAB, ANKRD27, FAM120B, ABHD2, MDH2, CDIPT, USP32, PRKAR2A, DDX42, CYRIB, RAB21, TANC1, TPM1,
RNASE1, YWHAG, GLUL, NPEPPS, CAV1, RPS19, GALNT2, ASH1L, SRPK2, MBTPS1, GREB1, MYO6, TNKS2, PAFAH1B1, HSPD1, PIP4K2A, FAF1, SPTAN1, TFRC, GPC6, LDLR, MYOF, PODXL, RPS6, SINHCAF,
PACS1, SUMO2, PRPF8, RTN3, ROCK2, GNAI2, ZNF277, NHERF1, HIPK1, CTBP2, PAN3, TCEAL4, FOXN3, EEF1A2, ARID4A, LSG1, DNAAF9, PRR11, KIF13A, TSC22D1, GPRC5A, HEATR1, ATAD2, LRP1B, XPC,
EIF4B, ACSL3, CENATAC, EEF2K, NRIP1, DHX9, NAP1L1, RAVER1, SH3D19, KRCC1, TPM4, MICAL3, HIF1A, S100A11, PHACTR4, RPS23, IDH2, LRSAM1, RAD51C, DIP2A, DTNBP1, WDHD1, SERF2, DOCK6
